Organism: Homo sapiens
Source: Harmonizome dataset CMAP Signatures of Differentially Expressed Genes for Small Molecules
Set type: small molecule perturbation
Association: gene-small molecule associations by differential expression of gene following small molecule perturbation
Measurement: gene expression by microarray

Increased expression (99):
ACAN, ACOT9, ADAMTS12, AKAP13, APBA2, ARMH3, ARNT, ARVCF, ATG13, B4GALT7, BICD1, BICD2, CASKIN2, CCHCR1, CCNG2, CD8A, CDC6, CHMP6, CHRNA2, CNKSR1, COMMD8, CPOX, CYP1B1, DDX23, DNAJC24,
DPP4, DUS2, E2F3, EFNB3, ELAVL2, ELF4, ELMO2, EPOR, ERN2, EXOSC9, FAF2, FBXW4, GALNT2, GNA12, H1-6, H3C8, HFE, HPSE, KANK1, KLHL9, LUZP1, MED18, MYL4, N4BP1, NFKBIL1,
NIPAL2, NPAT, NRP1, PAK3, PAK4, PDCD4, PHC1, PHKB, PHKG2, PIGZ, PLCL2, PNPLA4, PPP1R3D, PSG6, PSMC3IP, RAB1B, RAB27A, RARG, RNF141, RNF41, RUFY3, SAT1, SGTA, SHFL, SIAH1,
SIM2, SLC16A7, SLC2A6, SMO, SMYD5, SORBS3, SPEG, SPN, SUZ12P1, SYT2, TAF1, TFDP2, TK2, TLN1, TMC6, TPST2, TRAC, TRIM8, UBE2O, USF2, VAV2, VEGFA, ZNF335, ZNF609

Decreased expression (98):
ABHD8, AIPL1, ALDH2, ANXA2P1, APOB, AQP2, AQP8, ATP8B2, AVPR1B, AXIN1, BPIFA1, CADPS2, CAV3, CCDC71, CCZ1, CD79A, CFAP70, CHRNA6, CLBA1, CLPX, CPA4, CTRB2, CTRC, CTRL, CXCL9,
DCLRE1A, DHRS11, DOCK1, DRD5, ENTREP1, F2R, FOXC1, GAS8-AS1, GIT1, GML, GNA14, GP6, GPR3, GPX2, GTF2H2B, HSD17B3, HSPA6, IFNA17, INE1, IVL, KCNMB2, KIR2DL5A, KIR2DS1, KLF11, KLF15,
KRT1, LINC01558, LRFN4, LY6G6C, LY6G6D, MED22, MEFV, MLXIPL, MT4, MYOC, NCS1, NOL6, NUDT11, NXPH4, OLFML2A, P2RX1, PARG, PC, PKD2L1, PKMYT1, PLCG2, POLD1, POLR1HASP, PON3, PRODH2,
PSMB10, RASSF8, RCVRN, RNF39, S100A12, SEMA6D, SLC25A28, SSTR4, ST6GALNAC2, TIAM2, TMEM204, TMEM268, TMEM74B, TNFSF13, TTR, USP6, VPREB3, VSIG10, ZBTB48, ZFP30, ZNF197, ZNF253, ZNF816

Gene set: splitomicin-661
